Gene list: Fenofibrate_SW 1271
Species: Homo sapiens
Database: Harmonizome dataset Tahoe Therapeutics Tahoe 100M Perturbation Atlas
Description: Fenofibrate perturbation in SW 1271 cell line (Tahoe Therapeutics)
Set type: drug perturbation
Association: gene-drug perturbation associations by differential expression of gene following drug perturbation
Measurement: gene expression by RNA-seq

Increased expression (100):
- LDHA (lactate dehydrogenase A)
- DSCAM (DS cell adhesion molecule)
- PTMA (prothymosin alpha)
- CANX (calnexin)
- TAF1D (TATA-box binding protein associated factor, RNA polymerase I subunit D)
- RBM39 (RNA binding motif protein 39)
- HSPA5 (heat shock protein family A (Hsp70) member 5)
- WAC (WW domain containing adaptor with coiled-coil)
- HNRNPU (heterogeneous nuclear ribonucleoprotein U)
- TRIO (trio Rho guanine nucleotide exchange factor)
- HSP90AB1 (heat shock protein 90 alpha family class B member 1)
- ZNF292 (zinc finger protein 292)
- BIRC3 (baculoviral IAP repeat containing 3)
- HOOK2 (hook microtubule tethering protein 2)
- HNRNPA2B1 (heterogeneous nuclear ribonucleoprotein A2/B1)
- NPM1 (nucleophosmin 1)
- GOLGA4 (golgin A4)
- ENO1 (enolase 1)
- HILPDA (hypoxia inducible lipid droplet associated)
- YWHAZ (tyrosine 3-monooxygenase/tryptophan 5-monooxygenase activation protein zeta)
- FXR1 (FMR1 autosomal homolog 1)
- NUP58 (nucleoporin 58)
- TOP2A (DNA topoisomerase II alpha)
- ANKRD28 (ankyrin repeat domain 28)
- PPP6R3 (protein phosphatase 6 regulatory subunit 3)
- HSP90B1 (heat shock protein 90 beta family member 1)
- ANXA1 (annexin A1)
- KIAA1328 (KIAA1328)
- SMYD3 (SET and MYND domain containing 3)
- MYH9 (myosin heavy chain 9)
- PICALM (phosphatidylinositol binding clathrin assembly protein)
- SPAG9 (sperm associated antigen 9)
- MBNL1 (muscleblind like splicing regulator 1)
- HSP90AA1 (heat shock protein 90 alpha family class A member 1)
- HELZ (helicase with zinc finger)
- RPL4 (ribosomal protein L4)
- ECT2 (epithelial cell transforming 2)
- RSRC2 (arginine and serine rich coiled-coil 2)
- G3BP1 (G3BP stress granule assembly factor 1)
- TPR (translocated promoter region, nuclear basket protein)
- SEPTIN2 (septin 2)
- ZFAND3 (zinc finger AN1-type containing 3)
- ZC3H11A (zinc finger CCCH-type containing 11A)
- PUM2 (pumilio RNA binding family member 2)
- FNIP1 (folliculin interacting protein 1)
- LCORL (ligand dependent nuclear receptor corepressor like)
- DYNC1H1 (dynein cytoplasmic 1 heavy chain 1)
- MKLN1 (muskelin 1)
- ANLN (anillin, actin binding protein)
- NIPBL (NIPBL cohesin loading factor)
- NGLY1 (N-glycanase 1)
- CD44 (CD44 molecule (IN blood group))
- RSRC1 (arginine and serine rich coiled-coil 1)
- ZNF638 (zinc finger protein 638)
- UBC (ubiquitin C)
- BIRC6 (baculoviral IAP repeat containing 6)
- NUCKS1 (nuclear casein kinase and cyclin dependent kinase substrate 1)
- EIF4G2 (eukaryotic translation initiation factor 4 gamma 2)
- LPP (LIM domain containing preferred translocation partner in lipoma)
- DERA (deoxyribose-phosphate aldolase)
- PPIL4 (peptidylprolyl isomerase like 4)
- RAD21 (RAD21 cohesin complex component)
- SEC24A (SEC24 homolog A, COPII component)
- YBX3 (Y-box binding protein 3)
- UBR4 (ubiquitin protein ligase E3 component n-recognin 4)
- SET (SET nuclear proto-oncogene)
- KIF5B (kinesin family member 5B)
- MYO9A (myosin IXA)
- CKAP5 (cytoskeleton associated protein 5)
- ERC1 (ELKS/RAB6-interacting/CAST family member 1)
- IQGAP1 (IQ motif containing GTPase activating protein 1)
- MACF1 (microtubule actin crosslinking factor 1)
- OGA (O-GlcNAcase)
- TPX2 (TPX2 microtubule nucleation factor)
- PABPC1 (poly(A) binding protein cytoplasmic 1)
- NAMPT (nicotinamide phosphoribosyltransferase)
- TOP2B (DNA topoisomerase II beta)
- NR1D2 (nuclear receptor subfamily 1 group D member 2)
- PKM (pyruvate kinase M1/2)
- PDE8A (phosphodiesterase 8A)
- ATP13A3 (ATPase 13A3)
- YWHAE (tyrosine 3-monooxygenase/tryptophan 5-monooxygenase activation protein epsilon)
- CALM2 (calmodulin 2)
- ERC2 (ELKS/RAB6-interacting/CAST family member 2)
- FMNL2 (formin like 2)
- BZW1 (basic leucine zipper and W2 domains 1)
- PJA2 (praja ring finger ubiquitin ligase 2)
- JMJD1C (jumonji domain containing 1C)
- NAP1L1 (nucleosome assembly protein 1 like 1)
- ZFR (zinc finger RNA binding protein)
- PRRC2B (proline rich coiled-coil 2B)
- SEPTIN7 (septin 7)
- TM4SF1 (transmembrane 4 L six family member 1)
- CALR (calreticulin)
- CRIM1 (cysteine rich transmembrane BMP regulator 1)
- PIKFYVE (phosphoinositide kinase, FYVE-type zinc finger containing)
- MATR3 (matrin 3)
- ANKRD36 (ankyrin repeat domain 36)
- NSD2 (nuclear receptor binding SET domain protein 2)
- TNPO1 (transportin 1)

Decreased expression (100):
- GAPDH (glyceraldehyde-3-phosphate dehydrogenase)
- HMGA2 (high mobility group AT-hook 2)
- NDRG1 (N-myc downstream regulated 1)
- KCNMA1 (potassium calcium-activated channel subfamily M alpha 1)
- ZSWIM6 (zinc finger SWIM-type containing 6)
- RPL35A (ribosomal protein L35a)
- EGFR (epidermal growth factor receptor)
- FTL (ferritin light chain)
- EGR1 (early growth response 1)
- IGFBP3 (insulin like growth factor binding protein 3)
- AKAP12 (A-kinase anchoring protein 12)
- IGF2 (insulin like growth factor 2)
- ZFP36L1 (ZFP36 like 1 zinc finger CCCH-type)
- PFN1 (profilin 1)
- TIMP1 (TIMP metallopeptidase inhibitor 1)
- SERPINE2 (serpin family E member 2)
- STXBP1 (syntaxin binding protein 1)
- INTS6 (integrator complex subunit 6)
- RASAL2 (RAS protein activator like 2)
- DLGAP4 (DLG associated protein 4)
- ITGAV (integrin subunit alpha V)
- MYO9B (myosin IXB)
- XRCC4 (X-ray repair cross complementing 4)
- PRKCA (protein kinase C alpha)
- PHLDB2 (pleckstrin homology like domain family B member 2)
- COL5A1 (collagen type V alpha 1 chain)
- SERPINE1 (serpin family E member 1)
- AREG (amphiregulin)
- RHOBTB3 (Rho related BTB domain containing 3)
- SLC4A7 (solute carrier family 4 member 7)
- RPL23 (ribosomal protein L23)
- ATP2B4 (ATPase plasma membrane Ca2+ transporting 4)
- RNASEH2A (ribonuclease H2 subunit A)
- CDK6 (cyclin dependent kinase 6)
- POTEF (POTE ankyrin domain family member F)
- PRKD3 (protein kinase D3)
- FTH1 (ferritin heavy chain 1)
- FN1 (fibronectin 1)
- MT2A (metallothionein 2A)
- GDI1 (GDP dissociation inhibitor 1)
- STC1 (stanniocalcin 1)
- EXT1 (exostosin glycosyltransferase 1)
- IL6ST (interleukin 6 cytokine family signal transducer)
- PLOD2 (procollagen-lysine,2-oxoglutarate 5-dioxygenase 2)
- PMP22 (peripheral myelin protein 22)
- RPLP2 (ribosomal protein lateral stalk subunit P2)
- OGDH (oxoglutarate dehydrogenase)
- ID1 (inhibitor of DNA binding 1)
- PODXL (podocalyxin like)
- UQCRB (ubiquinol-cytochrome c reductase binding protein)
- KAZN (kazrin, periplakin interacting protein)
- IL1RAP (interleukin 1 receptor accessory protein)
- ZC3HAV1 (zinc finger CCCH-type containing, antiviral 1)
- BCAR1 (BCAR1 scaffold protein, Cas family member)
- PRSS23 (serine protease 23)
- BICD1 (BICD cargo adaptor 1)
- ITGB4 (integrin subunit beta 4)
- MTHFD1L (methylenetetrahydrofolate dehydrogenase (NADP+ dependent) 1 like)
- PCED1B (PC-esterase domain containing 1B)
- SHANK2 (SH3 and multiple ankyrin repeat domains 2)
- SLCO4A1 (solute carrier organic anion transporter family member 4A1)
- NOTCH2 (notch receptor 2)
- MAP3K11 (mitogen-activated protein kinase kinase kinase 11)
- NALCN (sodium leak channel, non-selective)
- ANGPTL4 (angiopoietin like 4)
- CEBPB (CCAAT enhancer binding protein beta)
- RAI14 (retinoic acid induced 14)
- NEDD4 (NEDD4 E3 ubiquitin protein ligase)
- NUB1 (negative regulator of ubiquitin like proteins 1)
- CTIF (cap binding complex dependent translation initiation factor)
- TIMP2 (TIMP metallopeptidase inhibitor 2)
- NALF1 (NALCN channel auxiliary factor 1)
- BMPR2 (bone morphogenetic protein receptor type 2)
- ANKMY1 (ankyrin repeat and MYND domain containing 1)
- RPS19 (ribosomal protein S19)
- SIPA1L1 (signal induced proliferation associated 1 like 1)
- SPG7 (SPG7 matrix AAA peptidase subunit, paraplegin)
- CC2D1B (coiled-coil and C2 domain containing 1B)
- PSMA1 (proteasome 20S subunit alpha 1)
- EPC2 (enhancer of polycomb 2)
- PHLDA1 (pleckstrin homology like domain family A member 1)
- PTPRK (protein tyrosine phosphatase receptor type K)
- SUMF1 (sulfatase modifying factor 1)
- CSNK1E (casein kinase 1 epsilon)
- NSRP1 (nuclear speckle splicing regulatory protein 1)
- IL1RAPL1 (interleukin 1 receptor accessory protein like 1)
- GSN (gelsolin)
- LAMA5 (laminin subunit alpha 5)
- PXDN (peroxidasin)
- CREB1 (cAMP responsive element binding protein 1)
- TPCN1 (two pore segment channel 1)
- SHISA5 (shisa family member 5)
- DDX56 (DEAD-box helicase 56)
- IFIT2 (interferon induced protein with tetratricopeptide repeats 2)
- FANCC (FA complementation group C)
- MAML2 (mastermind like transcriptional coactivator 2)
- GUK1 (guanylate kinase 1)
- LYRM4 (LYR motif containing 4)
- IFITM3 (interferon induced transmembrane protein 3)
- PRR16 (proline rich 16)
